Organism: Homo sapiens
Source: CM4AI KOLF21J CRISPRi Gene Perturbation Atlas, Harmonizome

Up-regulated genes (239):
ABCC11, ACVRL1, ADAMTS6, ADAMTSL5, ADGRG7, AKR1C2, ANAPC1, ANKRD62, ANXA8, APOA1, APOA2, ARRDC1, ASCL2, ASIC4, ATG16L1, ATP1B2, ATP5MC3, ATP5MGL, ATPSCKMT, AZGP1, BCAN, BIRC3, BPGM, BRDT, BTBD16,
BTC, BTNL9, C10orf105, C11orf16, C17orf113, C3AR1, C7, CA9, CALU, CASP2, CCNK, CCT4, CD177, CDC14A, CDKN2B, CELF4, CFAP45, CFAP97D2, CHRNG, CHTF8, CIMAP1C, CKM, CLEC19A, CLXN, CMIP,
COL15A1, COL17A1, COX7B2, CPB2, CRX, CRYBB2, CRYGN, CYP2E1, CYP4Z1, DDX43, DES, DIS3, DND1, DRC5, DRD4, DUSP9, ECHS1, EDAR, ELF4, ENPP7, ERFE, ERVV-2, ESS2, ETV2, EXOC3L4,
FAM167A, FAM186A, FAM221B, FGF9, FGR, FIBIN, FNDC9, FOXM1, FRMD3, GABRD, GATA4, GDNF, GMFG, GNA15, GNPTAB, GOLGA8N, GPR20, GPR26, GPR75, GPR78, GYPB, H2BC17, HAS1, HBA2, HEPN1,
HGD, HIC1, IBSP, IDNK, IL26, IL36G, IL9R, INPP4B, IRX4, JSRP1, KCNJ5, KCNK18, KLRF1, LAPTM4B, LBHD1, LDLRAP1, LGALS14, LHFPL7, LITAFD, LMOD3, MAFA, MAMDC4, MAU2, MEOX2, MEP1B,
MPHOSPH6, MTMR9, MTTP, MXRA5, MYO7A, MZB1, N4BP2, NF1, NIPAL4, NMUR2, NPAP1, NPFF, NPR3, NUDT11, NUGGC, OCRL, ODF1, OR2AT4, OR5B12, ORC3, OVOL1, P2RX2, PADI1, PANK2, PARS2,
PKD1L1, PLA2G4D, PLGLB2, PPBP, PPP1R14C, PRR12, PRRT1B, PTGER3, PTGFR, PUF60, RAD51D, RGPD6, RIC8A, RNF17, RPA4, RPL18, RSPH9, RSPO1, RTKN2, S100A2, SCARB2, SCGN, SCML2, SCN9A, SEC31A,
SEMA3F, SIL1, SIX5, SLC10A2, SLC16A1, SLC16A6, SLC25A3, SLC28A1, SLC39A9, SLC49A3, SLC6A17, SLC6A4, SLX4IP, SMCO4, SMIM10L1, SOCS5, SOST, SPATA31F3, SPATS1, SSX3, STRADB, STYXL2, TAS2R19, TAS2R31, TBPL1,
THPO, THUMPD3, TKTL1, TM6SF1, TMEM185B, TMEM40, TMEM63B, TMOD2, TMPRSS11E, TMPRSS3, TNFRSF6B, TNFSF13, TNS4, TOMM20L, TP53INP2, TP63, TPRX1, TPTE, TROAP, TSGA10IP, TSPAN8, TSPOAP1, TTC24, TTLL1, UPB1,
VDAC1, VMO1, WASHC2A, WFDC9, WNT7A, ZBED6, ZC2HC1B, ZC3H11B, ZKSCAN5, ZNF324B, ZNF410, ZNF487, ZNF71, ZNF843

Silenced gene: NHLRC3
